CPC003 PC3 24H-thiothixene-10.0
Homo sapiens, Enrichr library LINCS L1000 Chem Pert

Set type: genes differentially expressed after treatment with a drug or compound
Resource: https://clue.io/

Up-regulated or higher (25):
- VAV3 (vav guanine nucleotide exchange factor 3)
- NOTCH1 (notch receptor 1)
- ALDH6A1 (aldehyde dehydrogenase 6 family member A1)
- CA12 (carbonic anhydrase 12)
- NAXD (NAD(P)HX dehydratase)
- PTK2B (protein tyrosine kinase 2 beta)
- DLGAP4 (DLG associated protein 4)
- DSG2 (desmoglein 2)
- GMNN (geminin DNA replication inhibitor)
- ELAVL1 (ELAV like RNA binding protein 1)
- AMOT (angiomotin)
- ADH5 (alcohol dehydrogenase 5 (class III), chi polypeptide)
- CLEC4A (C-type lectin domain family 4 member A)
- DHRS12 (dehydrogenase/reductase 12)
- BATF (basic leucine zipper ATF-like transcription factor)
- CACYBP (calcyclin binding protein)
- MAGEB2 (MAGE family member B2)
- HMBS (hydroxymethylbilane synthase)
- DPT (dermatopontin)
- APOE (apolipoprotein E)
- CLEC11A (C-type lectin domain containing 11A)
- ARHGAP28 (Rho GTPase activating protein 28)
- CBFA2T2 (CBFA2/RUNX1 partner transcriptional co-repressor 2)
- GNB5 (G protein subunit beta 5)
- CHRDL1 (chordin like 1)

Down-regulated or lower (6):
TAF6, CXCR5, PPID, ARID4B, HDC, KIR3DL1
